CPC006 HCC515 24H-dorsomorphin dihydrochloride-10.0
Homo sapiens, Enrichr library LINCS L1000 Chem Pert

Set type: genes differentially expressed after treatment with a drug or compound
Resource: https://clue.io/

Up-regulated or higher (107):
- ACTG1 (actin gamma 1)
- ADCYAP1 (adenylate cyclase activating polypeptide 1)
- ADRB3 (adrenoceptor beta 3)
- AKR1B1 (aldo-keto reductase family 1 member B)
- ANP32A (acidic nuclear phosphoprotein 32 family member A)
- ANXA11 (annexin A11)
- APBB1 (amyloid beta precursor protein binding family B member 1)
- ASB4 (ankyrin repeat and SOCS box containing 4)
- ASRGL1 (asparaginase and isoaspartyl peptidase 1)
- ATF4 (activating transcription factor 4)
- ATP2B1 (ATPase plasma membrane Ca2+ transporting 1)
- BCKDK (branched chain keto acid dehydrogenase kinase)
- BCL10 (BCL10 immune signaling adaptor)
- BCR (BCR activator of RhoGEF and GTPase)
- BHMT2 (betaine--homocysteine S-methyltransferase 2)
- BMP3 (bone morphogenetic protein 3)
- BTBD2 (BTB domain containing 2)
- C2orf68 (chromosome 2 open reading frame 68)
- C2orf72 (chromosome 2 open reading frame 72)
- CACNG4 (calcium voltage-gated channel auxiliary subunit gamma 4)
- CACNG5 (calcium voltage-gated channel auxiliary subunit gamma 5)
- CACTIN (cactin, spliceosome C complex subunit)
- CCHCR1 (coiled-coil alpha-helical rod protein 1)
- CCL25 (C-C motif chemokine ligand 25)
- CCNG2 (cyclin G2)
- CCR9 (C-C motif chemokine receptor 9)
- CDH3 (cadherin 3)
- CDHR1 (cadherin related family member 1)
- CEP76 (centrosomal protein 76)
- CEP83 (centrosomal protein 83)
- CHRNA9 (cholinergic receptor nicotinic alpha 9 subunit)
- CHRNG (cholinergic receptor nicotinic gamma subunit)
- CLDN15 (claudin 15)
- COL1A1 (collagen type I alpha 1 chain)
- COL8A2 (collagen type VIII alpha 2 chain)
- COX16 (cytochrome c oxidase assembly factor COX16)
- CPA4 (carboxypeptidase A4)
- CRCP (CGRP receptor component)
- CRISP1 (cysteine rich secretory protein 1)
- CRLF2 (cytokine receptor like factor 2)
- CROCC (ciliary rootlet coiled-coil, rootletin)
- CWC25 (CWC25 spliceosome associated protein)
- DCAF10 (DDB1 and CUL4 associated factor 10)
- DCT (dopachrome tautomerase)
- DGAT1 (diacylglycerol O-acyltransferase 1)
- DNAH9 (dynein axonemal heavy chain 9)
- DNASE1L3 (deoxyribonuclease 1L3)
- DPM2 (dolichyl-phosphate mannosyltransferase subunit 2, regulatory)
- DRAM1 (DNA damage regulated autophagy modulator 1)
- DRD2 (dopamine receptor D2)
- DYNC2LI1 (dynein cytoplasmic 2 light intermediate chain 1)
- DYRK1B (dual specificity tyrosine phosphorylation regulated kinase 1B)
- EDEM3 (ER degradation enhancing alpha-mannosidase like protein 3)
- EIF2S2 (eukaryotic translation initiation factor 2 subunit beta)
- EP400 (E1A binding protein p400)
- ERG (ETS transcription factor ERG)
- ERLIN1 (ER lipid raft associated 1)
- FAM234B (family with sequence similarity 234 member B)
- FOSL2 (FOS like 2, AP-1 transcription factor subunit)
- FOXO3 (forkhead box O3)
- GLP2R (glucagon like peptide 2 receptor)
- GOLGA1 (golgin A1)
- GORASP2 (golgi reassembly stacking protein 2)
- GRID2 (glutamate ionotropic receptor delta type subunit 2)
- HECW1 (HECT, C2 and WW domain containing E3 ubiquitin protein ligase 1)
- HINT1 (histidine triad nucleotide binding protein 1)
- HLA-C (major histocompatibility complex, class I, C)
- HNF4G (hepatocyte nuclear factor 4 gamma)
- HSD17B11 (hydroxysteroid 17-beta dehydrogenase 11)
- IKBKB (inhibitor of nuclear factor kappa B kinase subunit beta)
- IKBKE (inhibitor of nuclear factor kappa B kinase subunit epsilon)
- JPT2 (Jupiter microtubule associated homolog 2)
- JUN (Jun proto-oncogene, AP-1 transcription factor subunit)
- KAT6A (lysine acetyltransferase 6A)
- KIF2C (kinesin family member 2C)
- KLK3 (kallikrein related peptidase 3)
- MAIP1 (matrix AAA peptidase interacting protein 1)
- MALT1 (MALT1 paracaspase)
- MCM3 (minichromosome maintenance complex component 3)
- MIR9-1HG (MIR9-1 host gene)
- MPIG6B (megakaryocyte and platelet inhibitory receptor G6b)
- NALF2 (NALCN channel auxiliary factor 2)
- NOSIP (nitric oxide synthase interacting protein)
- NTRK2 (neurotrophic receptor tyrosine kinase 2)
- NUP85 (nucleoporin 85)
- OAT (ornithine aminotransferase)
- OTULINL (OTU deubiquitinase with linear linkage specificity like)
- P4HA2 (prolyl 4-hydroxylase subunit alpha 2)
- PDIA3 (protein disulfide isomerase family A member 3)
- PLEKHH3 (pleckstrin homology, MyTH4 and FERM domain containing H3)
- POLE2 (DNA polymerase epsilon 2, accessory subunit)
- PPARG (peroxisome proliferator activated receptor gamma)
- PRKAA2 (protein kinase AMP-activated catalytic subunit alpha 2)
- PTPN1 (protein tyrosine phosphatase non-receptor type 1)
- PTPRJ (protein tyrosine phosphatase receptor type J)
- PWP1 (PWP1 homolog, endonuclein)
- REX1BD (required for excision 1-B domain containing)
- RRP8 (ribosomal RNA processing 8)
- RSU1 (Ras suppressor protein 1)
- SH3BP5 (SH3 domain binding protein 5)
- SSBP2 (single stranded DNA binding protein 2)
- TATDN2 (TatD DNase domain containing 2)
- TCOF1 (treacle ribosome biogenesis factor 1)
- TERT (telomerase reverse transcriptase)
- TNPO2 (transportin 2)
- TRIM13 (tripartite motif containing 13)
- ZKSCAN5 (zinc finger with KRAB and SCAN domains 5)

Down-regulated or lower (149):
GUCY1A2, KIAA0753, BBOX1, ADI1, FUT2, BAIAP2, KRT31, SACK1E, TGFBR2, GLRX, NFIB, KCNJ12, AKAP13, CNOT4, ANKFY1, CYP4B1, STAT5B, IFT74, CD164, ATP5MJ, BCAP29, FMO2, RRP1B, TMEM267, UTP25,
AKAP9, CCHCR1, PAF1, TRAPPC6A, ADAM18, COMT, B3GNT3, ANK2, GPR161, COCH, FXYD3, CDS2, ETF1, GPX7, DCAKD, APPBP2, HACD3, BLCAP, ANK1, ATP6V1D, BDH1, APOA1, CLEC5A, MOG, ABHD5,
RPL39L, INHBE, HPCA, BTF3, HNRNPL, CD81, CALY, ANKRD12, IKBKE, CD4, GRM4, RASA1, KAZN, ANAPC5, ALX3, ATXN7L1, CYLD, ST6GALNAC2, IGFBP2, ATP8B4, WIPF2, CSGALNACT2, NT5DC2, ICE1, DHX38,
PSMG1, AKR1C1, ARID5B, ATG4B, BMAL1, LRRC41, FASTKD5, COPS8, VAMP3, CD84, SMYD3, CHRNA4, EED, CCDC86, CALM3, COX7A2, KCNA2, AKR7A3, CLPP, CENPN, ARHGEF17, EIF1AX, CALCRL, BTBD7, DHX32,
CRB1, EPAS1, POP4, BAHD1, LHCGR, FLAD1, BID, ACSBG1, CAPN3, CALM1, SNHG20, DUSP4, LAMA3, AKTIP, DCAF16, ANKRD13C-DT, FGFR2, NPY6RP, CDC16, RPS6KA1, ABCC3, NPY4R, CRISP3, COL16A1, FMO1,
ADCK2, GTF2E2, ATP6V0A1, TRAM2, GABRG2, ATF7IP, PPIA, MRM1, AMOT, PDIA6, PPP2R5D, ZNF862, EFCAB11, CHN1, CALD1, ADGRE3, ELF4, ETV5, CACNA1I, GABBR1, ITGA2, IPO7, CDKL3, AMD1
